Organism: Homo sapiens
Source: Harmonizome dataset LINCS L1000 CMAP Chemical Perturbation Consensus Signatures
Set type: small molecule perturbation
Association: gene-small molecule associations by differential expression of gene following small molecule perturbation
Measurement: gene expression by L1000 assay

Increased expression (193):
PEPD, CEBPA, LANCL2, ASGR2, RDH16, SNX11, C6orf62, INTS15, RBM25, GRB2, KLHL11, CEBPG, RAD54L2, CENPA, PKMYT1, RIBC2, GFRA2, PRCC, KIFC1, SIKE1, GCKR, KCNK2, CCT8, NAXD, STAG3,
MAT1A, CYTH2, PAX3, EPHB4, ILKAP, AGXT, PON1, ZXDC, GSTZ1, ATAD5, CLDN14, GTSE1, RAF1, KMT2B, CYP4F2, POLDIP3, ACOT7, CD4, ABCG5, CPN2, TRIM15, ATP6V1A, CDON, ATXN7L3B, SS18L1,
KCTD15, GPATCH1, MYBL2, KNG1, ORM1, POLR2D, DOK2, CRYAA, MKI67, CELSR3, DOCK3, TIMP2, CPB2, SCUBE3, SLC22A1, BCAS2, RANGAP1, SPP2, ADRA1D, KIDINS220, SMARCD2, C6, PPP6R3, CHAT, CABIN1,
MUC6, DIO1, ZNF331, BFSP2, APMAP, CTAG2, SLC25A28, NKX3-2, PIK3C2G, GCGR, SENP5, GFUS, PLG, GNAI2, CDCA3, C8B, KPTN, BET1L, DYRK1A, KIF22, CENPBD2P, HAO1, RNF7, PCDH9, GRK2,
FCN2, BMP7, ANXA10, GPR173, BAK1, PEX2, IL1R2, SKA1, PTPN21, NXPH4, PRG3, PKD1, NPFFR1, CENPM, WASL, AKAP9, SEC14L4, HPR, TM4SF5, DPF1, AFM, DUSP21, RXRB, C8G, CDK12,
AUP1, EPX, TOX4, ULK1, SGTA, FNTB, SOX10, AKIRIN1, RPS6KA6, CSNK1A1, ZBTB48, CAB39, LMBR1L, VPS39, SUPT5H, EXO1, CDV3, MTMR6, APOE, ANGPTL8, ABCB8, SEC24D, APOC3, SUPT6H, PAK4,
ANG, TRAF4, HNF1A, MRM2, LRCH4, MORC3, CGGBP1, RAP2C, ASS1, ISG20L2, UBQLN4, CLK2, ASIC4, GOLGA5, KIFBP, MRPL35, OAZ2, AMBP, PNPLA2, SEC14L1P1, NCAPH, CITED1, DSCC1, PPP1R17, CCDC177,
HERC2P3, WDR55, SERPINC1, TNK2, U2AF1, MAP3K10, KCNN1, CA5BP1, ALDOB, POLD1, FLRT1, F2, DRC4, ATP8B3, GRAMD1B, SERPINA4, ULBP2, UGT2B4

Decreased expression (238):
ACOX3, VAV3, SEC61A2, P2RX4, LAMA3, ANO10, PAAF1, TRIO, ERAP2, DPH2, PGGHG, MYL5, P2RY14, SORD, SERPINB1, NXPE3, SLCO2A1, TNFSF12, PTGER2, H2AJ, LXN, GUCY1A2, SLC24A1, BIN1, STX18,
SMARCAL1, VIM, CSTPP1, NOP14, TMLHE, C3, GZMA, SPAG4, SLC28A1, PDE4A, TSEN2, MSRB2, RAB29, CTBP1, ARHGAP1, AXL, RNLS, CAVIN3, H2BC12, DYNC2LI1, CAPN2, NIBAN1, PTER, BICC1, SPINT1,
WFDC1, IGF1R, LRRK1, ARHGAP15, MAN2B2, PPP3CC, SLC35F2, CD96, MYOF, MMP7, SRBD1, LY75, PLCE1, TECPR2, CCN3, PPP3CA, COX11, VWA8, TNIP2, SERPINA1, TCFL5, ERAP1, HIGD1B, TBXA2R, PDLIM1,
ZNF236, PSMB9, ARAP2, SLC39A8, INPP4B, LRRC17, LETM1, GRSF1, TSC22D1, CD244, BHLHE41, PDZK1IP1, SRR, CPQ, TLCD3A, SMAD3, CD53, CDH6, ASAH1, WFDC2, SETBP1, TNFRSF14, TMEM140, SPATS2L, SLC2A6,
STXBP2, ZEB2, CHRDL1, TAPBPL, MEOX2, FOXF1, MBD5, INTS9, PLN, ACSL5, MAP3K8, TTC27, MSH2, MAP2K5, SRI, OPTN, COA3, SV2C, GVINP1, EPM2A, WFS1, SLC44A4, PLCB4, NME5, TGFB1I1,
LARS2, COX15, DNAJC10, SLC25A12, DPAGT1, IL5, ALDH1A3, PELI2, SMAGP, MBOAT2, GALK2, KNOP1, OLFML1, CYBB, METTL8, PSG1, ADAMTSL3, ADD1, TM9SF4, BEAN1, CASP8, BANK1, CHCHD3, NIPSNAP3B, TGM2,
HSP90B2P, DHRS12, CPLANE1, WIPF1, PFKP, ENTPD3, IL20RA, TRH, RRAS, TRIP10, RAB20, ORAI3, ZC3H4, RUNX1T1, SLC22A5, PGM1, QTGAL, P2RX1, POLA1, NMT2, PPL, TBCE, STAC, CEP68, SENP7,
CRIM1, TBX6, TNFAIP2, PIGG, PMS1, KCNMB4, SMUG1, CYSLTR1, MEAK7, NELFA, PEX14, TMEM62, ZNF639, STK32B, CD160, TLE1, GSTM5, ADGRG1, LEF1, BMPR1A, PDZRN3, ATIC, IDO1, SLC16A5, RNF170,
KRT18, SFTPB, PTGER4, SPATA7, CDKN2AIP, EXOC2, OGFOD3, SCRN3, LRRC32, PDE4D, PNPO, C8orf44, VPS35, TPSAB1, LGALS3BP, CD247, NABP1, STAU2, TUBGCP4, KRT7, PNPLA4, PTGDR, LINC00472, TCTN1, PDX1,
MAPK13, NLRX1, CORIN, PRDX2, SLC75A1, EGFL6, PTGIS, KCNJ12, SEPTIN9, KLRB1, BABAM2, PIP4K2A, P2RY6

Gene list: BRD-K27754030
